# CRCGN015_HEPG2_48H:F22

Organism: Homo sapiens
Source: Harmonizome dataset Carcinogenome Chemical Perturbation Carcinogenicity Signatures
Set type: small molecule perturbation
Association: gene-small molecule perturbation associations by differential expression of gene following small molecule perturbation
Measurement: gene expression by L1000 assay

1h-1,2,3-benzotriazole 100.82 um perturbation at 48 h in HEPG2 (Carcinogenome)

Increased expression (1):
- NUP205 (nucleoporin 205)

Decreased expression (10):
SNX7, DNAJC15, S100P, SLC35F2, MINDY1, ALDH1A1, TM9SF3, SYPL1, MT1X, TRAM2
